Organism: Homo sapiens
Source: Harmonizome dataset NIBR DRUG-seq U2OS MoA Box Gene Expression Profiles
Set type: drug perturbation
Association: gene-drug perturbation associations by differential expression of gene following drug perturbation
Measurement: gene expression by RNA-seq

Decreased expression (6):
GTSE1, KLC1, NME1-NME2, EMC9, RPS6KA4, ZFPM1

Set: CC-01-ER18_0.01uM
Dose=0.01uM, Pirodomast (Novartis, 54680204)
Link: https://pubchem.ncbi.nlm.nih.gov/compound/54680204
